Organism: Mus musculus
Source: Enrichr library HDSigDB Mouse 2021
Set type: gene signatures collected for Huntington's disease research
Resource: https://www.hdinhd.org/

Genes (14):
Cacng5, Calb2, Cga, Dlx1, Gad1, Gng4, Gpr153, Il20ra, Lbhd2, Pomc, Rec8, Rerg, Sp8, Ush1g

Set: Down-regulated Genes In Cortex Of 2 Mon HD Q175 Mice Vs Q20 PMID26900923
Study: PMID:26900923
